LJP006 HEPG2 24H-linifanib-0.37
Homo sapiens, Enrichr library LINCS L1000 Chem Pert

Set type: genes differentially expressed after treatment with a drug or compound
Resource: https://clue.io/

Up-regulated or higher (75):
DUSP22, FGFR1, MAGEA6, RASSF2, TIMP3, JAG1, RNASE1, LMO2, CEBPD, TGFBR2, SERPINA3, TICAM1, SMS, ARL6IP5, TSPAN13, XIST, ID2, THBS1, ZNF185, PRSS2, LAPTM5, F2RL1, IER3, SERPINB5, PRNP,
HOPX, SFN, DHRS9, MGLL, SPRR1A, MICAL2, ATP1B1, MT1HL1, IGFBP3, GASK1B, SLC35F2, JUP, BBX, SPRR1B, MAGEA3, SLC12A2, RIPK2, CST3, ENC1, PRSS3, MAFB, LTBP1, GUCY1A1, NFIB, CXCL3,
MT1E, TFF3, RAB14, BRD2, CXCL14, MT2A, EMP1, TM4SF1, TWIST1, SPRR2B, TACSTD2, SLIT2, ALCAM, ANXA1, MT1H, CFH, MT1X, TYRP1, CLDN5, NIBAN1, GPC4, DUSP7, ALDH1A3, COL4A5, TIMP1

Down-regulated or lower (76):
ABCB6 ABCG2 ACOX2 AKR1B1 AKR7A2 ARFIP2 ASS1 BASP1 BEX3 C1S C3 C5 CA12 CALR CDC25B CDK4 CEBPA CFB CHGB CIDEB CLDN10 COA3 COG4 CPS1 CYP1B1
DBI DERA DHRS3 EBP ECHDC3 EDNRA EPHX2 EPS8L2 ERBB3 FADS1 FASN FGG GALE H1-0 HACD1 HLA-DQA1 HLA-DQB1 IMPA2 LGR5 LRPPRC MAP7 MRPS16 MSMB MSRB1 MUC5B
NEB NIPSNAP1 NME4 NQO1 NR3C1 OBSL1 PCK1 PDE4DIP PECR PFKM PLPP1 PREB PYGL QPRT RBKS RRM2 SCD SKP2 SLC5A6 SPART TBX3 TGM2 TMEM97 TOP2A TTN
TYMS
